Gene list: Topotecan (hydrochloride)_HepG2/C3A
Species: Homo sapiens
Database: Harmonizome dataset Tahoe Therapeutics Tahoe 100M Perturbation Atlas
Description: Topotecan (hydrochloride) perturbation in HepG2/C3A cell line (Tahoe Therapeutics)
Set type: drug perturbation
Association: gene-drug perturbation associations by differential expression of gene following drug perturbation
Measurement: gene expression by RNA-seq

Increased expression (100):
APOB, FNDC3B, FN1, AKAP12, DDIT4, SDC4, TF, SPTBN1, SERPINE1, IGFBP1, AFDN, VPS54, FBF1, TNFAIP3, GPAM, EEF2, PTTG1IP, ELL2, MDM2, TPT1, PTBP3, SORL1, HSP90AB1, PRAG1, SESTD1,
RPL37A, MAP4K4, HIF1A, ACSL4, TRIO, CCL20, HSP90AA1, PTPN12, EIF3A, CFB, ZMYND8, RAB1A, GPC3, PSME4, NPM1, CALR, TRIM26, HSP90B1, ARHGAP9, MLLT10, MYH9, TFPI, C3, ABCA1, RPL7A,
IGF2R, ITGA2, EML4, RPS12, CCNL1, CRLS1, ZFAND3, ARHGAP21, RAB6A, ANKRD10, MSI2, BHLHE40, VEGFA, TNS1, ITCH, EIF4B, NCKAP1, TNKS, JAK1, EGLN1, MAP3K2, RPS17, DYRK1A, RBM25, MAP2K1,
IL4R, PPP2R2A, CCNY, MRTFA, HSPH1, WDR43, WTAP, RNF19A, NRIP1, WDFY2, ACSL3, LRRC1, APOA1, NFKB1, MALT1, RPS6, WAC, NKD1, B4GALT5, SOD2, LRMDA, SETD5, SRRM1, AHSG, TLK1

Decreased expression (100):
SERPINA1, PLCB1, IGF2, GAPDH, PDLIM5, GPC6, TIMP1, EHBP1, INTS6, LOC112694756, SLC38A2, H1-0, DST, ARIH1, RERE, FAM107B, ENO1, NDRG1, EPAS1, MAML2, SAMD4A, PTCHD4, VCL, EXT1, ZBTB20,
ASPH, GMDS, CRIM1, NABP1, FTL, FRMD5, TAS2R14, SLC9A1, HMGA1, ZSWIM6, SCD, CHST15, CLIC4, TIMP2, SEPTIN9, EIF4G3, PALLD, LDHA, MYO1E, MBNL2, STK17A, PHLDA1, MT2A, SLC20A2, SNTB1,
HDAC4, DSPP, GBE1, MBD5, PKM, ATF7IP2, PLIN2, CMIP, PRDM2, SLC2A3, FOSB, APLP2, C6orf62, SPTAN1, EGR1, RPS5, KIF21A, BNIP3L, AGAP1, ZNF644, MAGI2, RUNX1, TOR1AIP2, PRKCA, RPLP0,
PTPRK, ARID5B, UGDH, ZNF609, RPLP1, ATXN1, CCDC138, TLE4, NFAT5, TMSB10, N4BP2L2, GCLC, RYBP, BRIP1, FOS, SP100, VMP1, POTEF, GOLGB1, GLS2, CYB5R3, PEG10, ATF6, HPCAL1, KIZ
